Organism: Homo sapiens
Source: Harmonizome dataset Carcinogenome Chemical Perturbation Carcinogenicity Signatures
Set type: small molecule perturbation
Association: gene-small molecule perturbation associations by differential expression of gene following small molecule perturbation
Measurement: gene expression by L1000 assay

Increased expression (18):
MYLK, NUDT9, ST3GAL5, ATP11B, INPP4B, UBQLN2, MAP3K4, EVL, CHMP6, MCM3, CSK, CCNH, FZD7, PRR15L, TLR4, CNPY3, LPAR2, DCUN1D4

Decreased expression (23):
LDHD, VAT1, THAP11, PRPF4, MRPS16, CCNB1, HERPUD1, OXA1L, ZNF586, PPP2R3C, ZMIZ1, CNDP2, GNAS, ACAA1, NGRN, ST6GALNAC2, FIS1, TARBP1, ADI1, IARS2, SLC7A5, PLEKHJ1, ARID5B

Gene list: CRCGN012_HEPG2_24H:B11
coumarin 2.54 um perturbation at 24 h in HEPG2 (Carcinogenome)
